Organism: Homo sapiens
Source: Harmonizome dataset CM4AI KOLF21J CRISPRi Gene Perturbation Atlas
Set type: gene perturbation
Association: gene-gene perturbation associations by differential expression of gene A following perturbation of gene B
Measurement: gene expression by RNA-seq

Increased expression (229):
MYO7B BAHCC1 CLCNKA PRDM7 KCNJ4 TPH1 RGS22 MAEL TLR7 NPIPB9 GJB5 MAMLD1 CSF3R CAMK2A OAS2 CALML5 SYNGR4 CTXND1 FREY1 CTRB1 ICAM4 SPACDR RP1 CLCF1 DMRTC1B
GFAP DDX53 HSD3B2 TBR1 TPRX1 OR2B6 KRTAP21-1 CXCL16 DAPP1 KCNJ9 UNC45B KCNJ1 BTBD16 FETUB HES7 ARSH PLAAT4 SPINK13 HIPK4 GNG13 GRP HAS1 UBE2U ADGB XCL1
C11orf87 HAND1 GIMAP2 CYP4A22 EPHB3 TRIM42 OLIG3 SIGLEC5 MPL SLC35G5 LOC124906892 STMN4 TMIGD1 KRT80 APOBEC3A C1QTNF9B PROX2 ADRB1 FOXC2 ADGRG7 GPX6 ALPG EXOC1L LRRC8C-DT CFAP97D2
CD8B2 DEFB131B RTL5 PLPP4 CALHM5 GATA1 GATA6 UGT2A1 FOXQ1 CD6 PDE6C NR1H4 ASB15 SLC6A2 SLC5A9 XAF1 SLC22A11 WSCD2 CLDN9 IL16 LRRC72 CLDN24 C1QL2 C1orf162 CD79A
NXPE1 TRIM67 PCDHB7 IFITM5 SLC4A1 ARL13A RETN OTOP3 CABP5 DCT MUC17 KRT17 SMYD1 IL27 FCN3 BARHL2 PRSS54 DMTN AQP8 KCNV1 ANTXRL SEC14L3 HRCT1 PCDHGA2 ZNF366
PCDHGA3 EGR4 CPA2 SLC36A3 SPINK9 TBX1 KAZALD1 KLHL41 MAP3K19 QNG1 LMAN1L AMER2 NLRP3 NLRP5 DMRTC1 PSMA8 C22orf31 TMPRSS12 MB MYOZ2 GPRC5A TM4SF20 TBC1D26 DMRTB1 MAGEC3
GPD1 ACSM4 WDFY4 CD22 STMND1 TGM4 WNT10B PRG2 MRGPRX3 TRPM8 SULT1C3 LRRC63 LRRIQ4 IER5L APOBEC2 ANKRD13C HLA-DQA1 C19orf67 DGCR6 RASGRP3 EMILIN1 PRSS16 RNF19A IREB2 TNPO3
DMXL2 SPMIP3 ANKRD6 UBA5 TMBIM1 DCLRE1B IGF2BP2 FGF20 RRAGB M6PR FOXI3 NRTN NEK9 PRSS48 GATA4 EBF2 VTCN1 PKP1 CREBL2 FAM234B TNS4 SELENOI RB1 DPRX MUC12
PLIN4 IDS IFI27 BRD9 SMU1 HPCAL1 CEP63 CS IL5 TENM2 ZNF19 RIC8B VAT1 KDR OIP5 ZNF839 EEF2K CDH23 LPAR1 LRRC17 DENND11 GSTO1 SLC9A6 CLIP1 SLC35H1
MRPL46 PDXDC1 INVS ZBTB7C

Decreased expression (112):
TSPAN16, SCNN1G, CRYZL2P-SEC16B, CLIP4, SLC23A1, CCDC196, GIPC1, TNFRSF13B, NAT16, ROM1, ACTL8, ZMYND10, PAG1, PCDHGB1, THEM6, DNAAF1, TMEM236, C9orf43, CYP3A7, HBA1, PON1, GJD2, PIWIL3, PRRT4, BTNL2,
SEZ6L, BEAN1, SMIM23, GBX2, IL1A, ANKS4B, NYX, PFN4, KCTD11, RNF149, CYP4X1, E2F1, DTNA, TIGD6, TMX4, UPF3A, SIAH2, WDR18, MYT1L, GJA4, STAC2, NLRP7, H4C1, FMO3, KIAA2012,
SLC2A9, ANKRD61, ADH4, ECT2, RP9, COL11A2, CERS2, PROKR2, SERPINI2, JADE1, PAQR6, CCNYL1, SANBR, PNPO, EIF2A, ZNF599, RNF217, AHNAK2, TMEM101, SNX13, DDX18, CDCA7, NBPF3, USP46, POLR1H,
IDO2, FAM169A, GFY, DNAJC4, RUNDC3B, APOA1, ZNF99, ANGPTL4, TFPI, TYMS, RHOT2, HTRA3, SLC44A4, B3GNT5, CCT3, GRIN2C, FAM209B, KCNMB1, PROC, HS3ST1, SH3RF3, ARHGAP12, GIP, CIPC, MAP7D1,
SAMD4B, TRIP4, MORN4, SMOC2, POLR1B, OSTF1, STARD13, ZNF585A, RND1, HESX1, CPNE2, TMEM278

Set: PCBP4
poly(rC) binding protein 4. This gene encodes a member of the KH-domain protein subfamily. Proteins of this subfamily, also referred to as alpha-CPs, bind to RNA with a specificity for C-rich pyrimidine regions. Alpha-CPs play important roles in post-transcriptional activities and have different cellular distributions. This gene is induced by the p53 tumor suppressor, and the encoded protein can suppress cell proliferation by inducing apoptosis and cell cycle arrest in G(2)-M. This gene's protein is found in the cytoplasm, yet it lacks the nuclear localization signals found in other subfamily members. Multiple alternatively spliced transcript variants have been described, but the full-length nature for only some has been determined. [provided by RefSeq, Jul 2008] (NCBI Entrez Gene Database, 57060)
